# CRCGN013_HEPG2_24H:G18

Organism: Homo sapiens
Source: Harmonizome dataset Carcinogenome Chemical Perturbation Carcinogenicity Signatures
Set type: small molecule perturbation
Association: gene-small molecule perturbation associations by differential expression of gene following small molecule perturbation
Measurement: gene expression by L1000 assay

withaferin-a 0.62 um perturbation at 24 h in HEPG2 (Carcinogenome)

Increased expression (85):
- ABHD4 (abhydrolase domain containing 4, N-acyl phospholipase B)
- HMOX1 (heme oxygenase 1)
- TXNRD1 (thioredoxin reductase 1)
- LCN2 (lipocalin 2)
- CDPF1 (cysteine rich DPF motif domain containing 1)
- TIMP2 (TIMP metallopeptidase inhibitor 2)
- H2BC12 (H2B clustered histone 12)
- UGDH (UDP-glucose 6-dehydrogenase)
- FOSL1 (FOS like 1, AP-1 transcription factor subunit)
- CTSL (cathepsin L)
- SQSTM1 (sequestosome 1)
- DNAJC15 (DnaJ heat shock protein family (Hsp40) member C15)
- HLA-DMA (major histocompatibility complex, class II, DM alpha)
- ABCB6 (ATP binding cassette subfamily B member 6 (LAN blood group))
- KEAP1 (kelch like ECH associated protein 1)
- KLHL21 (kelch like family member 21)
- PARP2 (poly(ADP-ribose) polymerase 2)
- NUDT9 (nudix hydrolase 9)
- CYCS (cytochrome c, somatic)
- TXNL4B (thioredoxin like 4B)
- TBPL1 (TATA-box binding protein like 1)
- TATDN2 (TatD DNase domain containing 2)
- ALAS1 (5'-aminolevulinate synthase 1)
- UBQLN2 (ubiquilin 2)
- CNPY3 (canopy FGF signaling regulator 3)
- STXBP1 (syntaxin binding protein 1)
- CDC45 (cell division cycle 45)
- GTF2E2 (general transcription factor IIE subunit 2)
- DNAJB2 (DnaJ heat shock protein family (Hsp40) member B2)
- MCOLN1 (mucolipin TRP cation channel 1)
- CBR1 (carbonyl reductase 1)
- ANO10 (anoctamin 10)
- TMEM109 (transmembrane protein 109)
- MAPKAPK5 (MAPK activated protein kinase 5)
- LRP10 (LDL receptor related protein 10)
- GALE (UDP-galactose-4-epimerase)
- FRS2 (fibroblast growth factor receptor substrate 2)
- PPARG (peroxisome proliferator activated receptor gamma)
- MVP (major vault protein)
- HLA-DRA (major histocompatibility complex, class II, DR alpha)
- ABL1 (ABL proto-oncogene 1, non-receptor tyrosine kinase)
- CTNNAL1 (catenin alpha like 1)
- TUBB6 (tubulin beta 6 class V)
- GATA2 (GATA binding protein 2)
- CCDC92 (coiled-coil domain containing 92)
- CDC20 (cell division cycle 20)
- BAG2 (BAG cochaperone 2)
- BLCAP (BLCAP apoptosis inducing factor)
- SSBP2 (single stranded DNA binding protein 2)
- TRAK2 (trafficking kinesin protein 2)
- CHMP1A (charged multivesicular body protein 1A)
- RRAGA (Ras related GTP binding A)
- FASTKD5 (FASTK mitochondrial RNA regulator 5)
- GCLM (glutamate-cysteine ligase modifier subunit)
- PPME1 (protein phosphatase methylesterase 1)
- LPAR2 (lysophosphatidic acid receptor 2)
- CDK5RAP2 (CDK5 regulatory subunit associated protein 2)
- TMEM50A (transmembrane protein 50A)
- DNTTIP2 (deoxynucleotidyltransferase terminal interacting protein 2)
- PSMD2 (proteasome 26S subunit ubiquitin receptor, non-ATPase 2)
- ANKRD1 (ankyrin repeat domain 1)
- HOXA10 (homeobox A10)
- TERF2IP (TERF2 interacting protein)
- CAB39 (calcium binding protein 39)
- BIRC2 (baculoviral IAP repeat containing 2)
- KDM3A (lysine demethylase 3A)
- BTK (Bruton tyrosine kinase)
- SLC3A2 (solute carrier family 3 member 2)
- GSR (glutathione-disulfide reductase)
- BSCL2 (BSCL2 lipid droplet biogenesis associated, seipin)
- SF3B4 (splicing factor 3b subunit 4)
- DYNC1LI2 (dynein cytoplasmic 1 light intermediate chain 2)
- BAG3 (BAG cochaperone 3)
- SLC35A1 (solute carrier family 35 member A1)
- ARL8B (ARF like GTPase 8B)
- MAP1LC3B (microtubule associated protein 1 light chain 3 beta)
- PHGDH (phosphoglycerate dehydrogenase)
- REEP5 (receptor accessory protein 5)
- GPATCH8 (G-patch domain containing 8)
- CREG1 (cellular repressor of E1A stimulated genes 1)
- RMC1 (regulator of MON1-CCZ1)
- MMP1 (matrix metallopeptidase 1)
- GLIPR1 (GLI pathogenesis related 1)
- CDCP1 (CUB domain containing protein 1)
- GNPDA1 (glucosamine-6-phosphate deaminase 1)

Decreased expression (98):
- FIS1 (fission, mitochondrial 1)
- PCCB (propionyl-CoA carboxylase subunit beta)
- C5 (complement C5)
- ISOC1 (isochorismatase domain containing 1)
- C2CD5 (C2 calcium dependent domain containing 5)
- COG2 (component of oligomeric golgi complex 2)
- FGFR4 (fibroblast growth factor receptor 4)
- HERPUD1 (homocysteine inducible ER protein with ubiquitin like domain 1)
- GNAS (GNAS complex locus)
- MAPK13 (mitogen-activated protein kinase 13)
- B4GAT1 (beta-1,4-glucuronyltransferase 1)
- CHMP4B (charged multivesicular body protein 4B)
- DNAJA3 (DnaJ heat shock protein family (Hsp40) member A3)
- LDHD (lactate dehydrogenase D)
- INTS3 (integrator complex subunit 3)
- TRAP1 (TNF receptor associated protein 1)
- PECR (peroxisomal trans-2-enoyl-CoA reductase)
- TIMM9 (translocase of inner mitochondrial membrane 9)
- HMGCS1 (3-hydroxy-3-methylglutaryl-CoA synthase 1)
- TRIB3 (tribbles pseudokinase 3)
- IARS2 (isoleucyl-tRNA synthetase 2, mitochondrial)
- KLHDC2 (kelch domain containing 2)
- PYGL (glycogen phosphorylase L)
- ERBB2 (erb-b2 receptor tyrosine kinase 2)
- PCNA (proliferating cell nuclear antigen)
- ETFB (electron transfer flavoprotein subunit beta)
- PAFAH1B3 (platelet activating factor acetylhydrolase 1b catalytic subunit 3)
- BZW2 (basic leucine zipper and W2 domains 2)
- PGM1 (phosphoglucomutase 1)
- AKAP8 (A-kinase anchoring protein 8)
- STAP2 (signal transducing adaptor family member 2)
- TOP2A (DNA topoisomerase II alpha)
- HADH (hydroxyacyl-CoA dehydrogenase)
- TMED10 (transmembrane p24 trafficking protein 10)
- HMGCR (3-hydroxy-3-methylglutaryl-CoA reductase)
- ZNF586 (zinc finger protein 586)
- ERBB3 (erb-b2 receptor tyrosine kinase 3)
- PKIG (cAMP-dependent protein kinase inhibitor gamma)
- ZNF274 (zinc finger protein 274)
- SLC2A9 (solute carrier family 2 member 9)
- TARBP1 (tRNA guanosine 2 -O-methyltransferase TARBP1)
- APOM (apolipoprotein M)
- NIT1 (nitrilase 1)
- NFKBIA (NFKB inhibitor alpha)
- FBXL12 (F-box and leucine rich repeat protein 12)
- NISCH (nischarin)
- DNMT3L (DNA methyltransferase 3 like)
- NRIP1 (nuclear receptor interacting protein 1)
- ITGA7 (integrin subunit alpha 7)
- FDFT1 (farnesyl-diphosphate farnesyltransferase 1)
- PHKA2 (phosphorylase kinase regulatory subunit alpha 2)
- AHCY (adenosylhomocysteinase)
- AOC3 (amine oxidase copper containing 3)
- TGIF2 (TGFB induced factor homeobox 2)
- RPL10A (ribosomal protein L10a)
- E2F5 (E2F transcription factor 5)
- SGPP2 (sphingosine-1-phosphate phosphatase 2)
- ITIH5 (inter-alpha-trypsin inhibitor heavy chain 5)
- NHP2 (NHP2 ribonucleoprotein)
- AZGP1 (alpha-2-glycoprotein 1, zinc-binding)
- GSPT2 (G1 to S phase transition 2)
- SLC2A6 (solute carrier family 2 member 6)
- SERPINF2 (serpin family F member 2)
- TGDS (TDP-glucose 4,6-dehydratase)
- DDB2 (damage specific DNA binding protein 2)
- SHPK (sedoheptulokinase)
- VPS51 (VPS51 subunit of GARP complex)
- NDUFA13 (NADH:ubiquinone oxidoreductase subunit A13)
- ZNF512B (zinc finger protein 512B)
- NDST2 (N-deacetylase and N-sulfotransferase 2)
- DCK (deoxycytidine kinase)
- SLC5A6 (solute carrier family 5 member 6)
- ZNF606 (zinc finger protein 606)
- HSPB7 (heat shock protein family B (small) member 7)
- ZNF721 (zinc finger protein 721)
- EFR3B (EFR3 homolog B)
- ZNF492 (zinc finger protein 492)
- PROZ (protein Z, vitamin K dependent plasma glycoprotein)
- HMOX2 (heme oxygenase 2)
- ITGB1BP1 (integrin subunit beta 1 binding protein 1)
- FANCF (FA complementation group F)
- PLA2G3 (phospholipase A2 group III)
- KCNA3 (potassium voltage-gated channel subfamily A member 3)
- NXPH3 (neurexophilin 3)
- TM7SF3 (transmembrane 7 superfamily member 3)
- TM7SF2 (transmembrane 7 superfamily member 2)
- ZNF253 (zinc finger protein 253)
- GCDH (glutaryl-CoA dehydrogenase)
- KCNA4 (potassium voltage-gated channel subfamily A member 4)
- OR7C2 (olfactory receptor family 7 subfamily C member 2)
- MEOX1 (mesenchyme homeobox 1)
- TCL1B (TCL1 family AKT coactivator B)
- TCEAL4 (transcription elongation factor A like 4)
- NSMCE4A (NSE4A component of SMC5/6 complex)
- CPSF4 (cleavage and polyadenylation specific factor 4)
- AGPAT3 (1-acylglycerol-3-phosphate O-acyltransferase 3)
- ASMT (acetylserotonin O-methyltransferase)
- SNX11 (sorting nexin 11)
